Set: CRCGN012_HEPG2_24H:G18
Species: Homo sapiens
Database: Harmonizome dataset Carcinogenome Chemical Perturbation Carcinogenicity Signatures
Description: withaferin-a 0.62 um perturbation at 24 h in HEPG2 (Carcinogenome)
Set type: small molecule perturbation
Association: gene-small molecule perturbation associations by differential expression of gene following small molecule perturbation
Measurement: gene expression by L1000 assay

Increased expression (49):
- ABHD4 (abhydrolase domain containing 4, N-acyl phospholipase B)
- LCN2 (lipocalin 2)
- TXNRD1 (thioredoxin reductase 1)
- MLLT11 (MLLT11 transcription factor 7 cofactor)
- ADGRE5 (adhesion G protein-coupled receptor E5)
- NOTCH1 (notch receptor 1)
- UGDH (UDP-glucose 6-dehydrogenase)
- HMOX1 (heme oxygenase 1)
- FOSL1 (FOS like 1, AP-1 transcription factor subunit)
- CHN1 (chimerin 1)
- H2BC12 (H2B clustered histone 12)
- SQSTM1 (sequestosome 1)
- KEAP1 (kelch like ECH associated protein 1)
- CDPF1 (cysteine rich DPF motif domain containing 1)
- ABCC5 (ATP binding cassette subfamily C member 5)
- STK10 (serine/threonine kinase 10)
- ABCB6 (ATP binding cassette subfamily B member 6 (LAN blood group))
- CSK (C-terminal Src kinase)
- DNAJB2 (DnaJ heat shock protein family (Hsp40) member B2)
- BAG3 (BAG cochaperone 3)
- UBQLN2 (ubiquilin 2)
- KIFBP (kinesin family binding protein)
- IDE (insulin degrading enzyme)
- CBR3 (carbonyl reductase 3)
- SLC27A3 (solute carrier family 27 member 3)
- PEX11A (peroxisomal biogenesis factor 11 alpha)
- P4HTM (prolyl 4-hydroxylase, transmembrane)
- STIMATE (STIM activating enhancer)
- MYLK (myosin light chain kinase)
- DNTTIP2 (deoxynucleotidyltransferase terminal interacting protein 2)
- CEP57 (centrosomal protein 57)
- FPGS (folylpolyglutamate synthase)
- GTF2E2 (general transcription factor IIE subunit 2)
- ALAS1 (5'-aminolevulinate synthase 1)
- TMEM50A (transmembrane protein 50A)
- CTSL (cathepsin L)
- CTNNAL1 (catenin alpha like 1)
- MAP3K4 (mitogen-activated protein kinase kinase kinase 4)
- ZNF589 (zinc finger protein 589)
- JMJD6 (jumonji domain containing 6, arginine demethylase and lysine hydroxylase)
- ASCC3 (activating signal cointegrator 1 complex subunit 3)
- MCOLN1 (mucolipin TRP cation channel 1)
- RPP38 (ribonuclease P/MRP subunit p38)
- DRAP1 (DR1 associated protein 1)
- BAG2 (BAG cochaperone 2)
- RRAGA (Ras related GTP binding A)
- BANP (BTG3 associated nuclear protein)
- BLCAP (BLCAP apoptosis inducing factor)
- TMEM109 (transmembrane protein 109)

Decreased expression (59):
- HERPUD1 (homocysteine inducible ER protein with ubiquitin like domain 1)
- IARS2 (isoleucyl-tRNA synthetase 2, mitochondrial)
- FGFR4 (fibroblast growth factor receptor 4)
- PCNA (proliferating cell nuclear antigen)
- PGM1 (phosphoglucomutase 1)
- FIS1 (fission, mitochondrial 1)
- HMG20B (high mobility group 20B)
- RPS5 (ribosomal protein S5)
- PCCB (propionyl-CoA carboxylase subunit beta)
- MRPS2 (mitochondrial ribosomal protein S2)
- GET1 (guided entry of tail-anchored proteins factor 1)
- SLC2A6 (solute carrier family 2 member 6)
- DHRS7 (dehydrogenase/reductase 7)
- ST6GALNAC2 (ST6 N-acetylgalactosaminide alpha-2,6-sialyltransferase 2)
- FBXL12 (F-box and leucine rich repeat protein 12)
- B4GAT1 (beta-1,4-glucuronyltransferase 1)
- RPS4Y1 (ribosomal protein S4 Y-linked 1)
- STAMBP (STAM binding protein)
- GDPD5 (glycerophosphodiester phosphodiesterase domain containing 5)
- RFNG (RFNG O-fucosylpeptide 3-beta-N-acetylglucosaminyltransferase)
- MAPK13 (mitogen-activated protein kinase 13)
- NIT1 (nitrilase 1)
- INTS3 (integrator complex subunit 3)
- CASP7 (caspase 7)
- OXA1L (OXA1L mitochondrial inner membrane insertase)
- ERBB2 (erb-b2 receptor tyrosine kinase 2)
- DCAF13 (DDB1 and CUL4 associated factor 13)
- UBE3C (ubiquitin protein ligase E3C)
- ELAC1 (elaC ribonuclease Z 1)
- UGT2A3 (UDP glucuronosyltransferase family 2 member A3)
- BNIP3L (BCL2 interacting protein 3 like)
- TMED10 (transmembrane p24 trafficking protein 10)
- PKIG (cAMP-dependent protein kinase inhibitor gamma)
- TM9SF3 (transmembrane 9 superfamily member 3)
- ZDHHC6 (zDHHC palmitoyltransferase 6)
- HMGCR (3-hydroxy-3-methylglutaryl-CoA reductase)
- HMGA2 (high mobility group AT-hook 2)
- NFKBIA (NFKB inhibitor alpha)
- FOS (Fos proto-oncogene, AP-1 transcription factor subunit)
- GIPC2 (GIPC PDZ domain containing family member 2)
- C2CD5 (C2 calcium dependent domain containing 5)
- NISCH (nischarin)
- ICAM1 (intercellular adhesion molecule 1)
- GOLT1B (golgi transport 1B)
- ZNHIT1 (zinc finger HIT-type containing 1)
- MAP4K4 (mitogen-activated protein kinase kinase kinase kinase 4)
- CRELD2 (CRELD disulfide isomerase 2)
- USP6NL (USP6 N-terminal like)
- DUSP6 (dual specificity phosphatase 6)
- TOP2A (DNA topoisomerase II alpha)
- USP27X (ubiquitin specific peptidase 27 X-linked)
- DDX4 (DEAD-box helicase 4)
- SPATA31A3 (SPATA31 subfamily A member 3)
- EMC10 (ER membrane protein complex subunit 10)
- SLC6A11 (solute carrier family 6 member 11)
- NNT (nicotinamide nucleotide transhydrogenase)
- YTHDF1 (YTH N6-methyladenosine RNA binding protein F1)
- GFPT1 (glutamine--fructose-6-phosphate transaminase 1)
- TIMM9 (translocase of inner mitochondrial membrane 9)
